Organism: Homo sapiens
Source: Enrichr library Proteomics Drug Atlas 2023
Set type: proteins whose abundance changes after treatment with a compound
Resource: https://www.nature.com/articles/s41587-022-01539-0

Up-regulated or higher (149):
AASS, ABAT, ABLIM2, ACADS, ACSF2, ADAMTS7, ADCK5, ADD3, ADGRG6, ADPRH, ALDH3B1, ALDH6A1, AMACR, B2M, BCL3, BDH1, BDH2, BMP8A, CASKIN1, CASP9, CBR3, CBR4, CD55, CDK18, CEBPZOS,
CES3, CLDN3, CLSTN3, CNTNAP3, COPRS, COQ5, COQ8A, CPPED1, CRYL1, CTH, CTSH, CUL7, DENND5B, DHRS1, DHTKD1, DNAJB9, DTX3L, DUSP4, EIF4EBP2, ELMO3, EPHX2, ERBB3, FAAH, FAM117A, FAM199X,
FAM219B, FAM234A, FAT2, FBXL6, FBXL8, FGB, FOXC1, FOXRED2, FUCA1, FZD7, GALNT12, GALT, GCAT, GDF15, GNPAT, GNPTG, GRB7, GRN, GRTP1, GSTM4, H6PD, HDDC3, HECA, HEXD, HINFP,
HSD17B8, IDH2, IDUA, IFI35, ISYNA1, KDM4D, KHK, KLHDC2, LAMB1, LIMCH1, LIPH, LIX1L, MAN1A1, MCF2L, MEGF8, MISP3, MUTYH, MYO15B, NEBL, NHS, NMI, NR3C1, NR4A1, NR4A2, NRBP2,
OASL, PBX3, PBXIP1, PCMTD2, PDCD4, PDLIM3, PGPEP1, PITPNM1, PLCD1, PLEKHA7, PLPP3, PON3, PPARG, PRXL2A, PTPRF, RBKS, RBL2, REPS2, RETSAT, RNASET2, RREB1, RTN2, SERPINB1, SIAE, SIDT2,
SIGIRR, SKI, SMARCC2, SMPDL3B, SPATA20, SULT1A1, SUMF1, SYTL1, THSD4, TLE2, TM7SF2, TMEM179B, TNFRSF6B, TREX1, TRIB3, TRIM2, TST, VWDE, XRCC2, YPEL5, ZBTB38, ZBTB4, ZMYND19, ZNF226

Down-regulated or lower (149):
IER2, JUNB, SEMA7A, FLCN, F3, GRPEL2, BUB1B, NFE2L3, DOHH, NDFIP2, SERPINE1, PRICKLE3, RBIS, ANLN, KIF1B, SESN2, GRB10, SEMA4F, ONECUT2, ZFAND5, GLI2, MFAP3L, SH3RF1, PER1, CEP295,
TUBE1, NEDD4, B4GALT5, BAIAP2, SRXN1, RHOBTB3, SLC7A11, CPA4, VSIR, UCK2, IPPK, AXL, SLC3A2, HEMK2, ZNF711, ELOF1, CTNNAL1, ZFP36L1, KLF10, CDC25B, PSAT1, NOLC1, UPP1, MID1IP1, BCAR3,
BTBD10, KCTD12, PER2, RCHY1, PLK1, SLC7A5, KCTD5, ZCCHC2, AKIRIN2, KMT5A, GAS6, KLF2, CLN3, COMMD3-BMI1, APBB2, HERPUD1, MICA, CUEDC1, BTN2A1, VDR, ANKRD10, IFRD1, AMOTL2, UCK1, VCAN,
POLR1D, PIM1, IFFO2, TIMM8B, SNRPF, STC2, PRR11, SIKE1, SHCBP1, CHKA, HMOX1, NAV3, HLA-E, TMEM67, CDC20, PPFIBP1, BUB1, CCN1, UBE2S, HIF1A, MFAP3, CCDC170, SLC7A6, SLC38A1, PLIN2,
SLC1A5, MALT1, PTPDC1, ZUP1, PFKFB1, SLC38A2, FUT1, ZFYVE28, WSB2, LAMB3, CST6, ZNF689, ENO1, TNFRSF10D, SLC7A1, BAK1, FITM2, SMTN, CCND1, PROS1, SLC1A3, SPRY4, FAR1, PIGH, DEF8,
PRKCH, CEBPB, SLC11A2, ZNF827, AEN, TGFB1, CENPE, MARCHF7, SLC20A1, ID1, APOBEC3D, ZNF160, PRRG1, ZNF169, KLHL18, SDC4, EEF1A1, FOSL2, FOSL1, RARA, NAGS, SCD, AZIN1, ZNF675

Set: PP 1
